Organism: Rattus norvegicus
Source: Enrichr library DrugMatrix
Set type: genes differentially expressed in rat or human cells and tissues after a compound
Resource: https://ntp.niehs.nih.gov/drugmatrix/

Up-regulated or higher (331):
Abcf1 Acaa2 Acadm Acads Acadvl Acat1 Acox1 Acsl1 Acy1 Adora3 Adprs Adra1b Aif1 Aifm1 Akr1b1 Akt1 Alas1 Anapc11 Anapc2 Ankmy2 Anxa5 Ap2m1 Aph1a Apoo Aqp7
Arf5 Arhgap21 Arl6ip5 Armc10 Atp1b1 Atp5f1d Atp5mc2 Atp5mf Atp6v0b Babam2 Bag3 Banf1 Bckdk Bhlhe41 Bnip1 Bola1 Bsg C18h18orf32 C1qa Ca14 Capn15 Card19 Casq1 Ccl5 Ccnd2
Ccng1 Cd36 Cd63 Cdc42 Cfl1 Chchd3 Chkb Chst10 Ciao2a Cidea Ckm Cnn3 Cnppd1 Coq10a Cox10 Cox14 Cox6a2 Cox7b Cox8b Cpt1a Cpt1b Cpt2 Crat Cryab Csnk1d
Csrp1 Cuta Cxcl11 Cyb5b Cyp1b1 Cyp2e1 Cyp4b1 Dapk1 Decr1 Dgat2 Dhrs7c Dusp2 Eef1b2 Ehd2 Eif3g Eif4e2 Eif4ebp1 Eif5 Etf1 Etfb Ets2 Fabp4 Fahd2a Fam111a Fam76a
Fam89b Fh Fitm2 Foxa3 Fth1 Fundc1 Gatad2b Gbe1 Gclm Gdi2 Glod5 Got2 Gpihbp1 Gpx3 Grn Grpel1 Gstp1 H1f0 Habp4 Hadh Hadhb Herpud1 Hhatl Hikeshi Hip1
Hipk2 Hmga2 Hmgb2 Hrc Hrg Hspa4 Hspb7 Htra1 Ibsp Id3 Idh3g Ifngr1 Inhbe Isg20l1 Isoc2b Ivd Jup Kcna2 Klf9 Kmt5c Lamp1 Lamtor1 Lcn2 Lgals1 Lmod2
LOC100125365 Lynx1 Lzts2 Macrod1 Mag Map2k5 Mapt Mbd3 Mcee Mcrip2 Med1 Mfge8 Micos10 Mif Mlycd Mmp14 Mmp2 Mrpl28 Mrpl42 Mrps14 Mrps23 Mrps9 Mtr Myadm Mybpc3
Mylk3 Naaa Naxe Ndrg4 Ndufaf8 Ndufb7 Ndufb8 Neurl2 Nexn Nfib Ngdn Nit2 Nlgn2 Nnt Nptxr Nrep Obscn Odc1 Oxr1 Pabir1 Papss1 Park7 Pcca Pccb Pcsk7
Pdia3 Pdk1 Pdk2 Pdlim1 Pdrg1 Pecr Penk Pfdn1 Pfkm Pgm2 Phldb1 Phpt1 Pkig Pklr Plbd1 Plec Plekhf1 Plpp7 Plxnd1 Pnpla2 Pola2 Popdc2 Ppp1cc Ppp4r3a Prdx1
Prdx2 Prph Prpsap2 Psma5 Psmb10 Psmb3 Psmb7 Psmc2 Psmc4 Psmd11 Psmd12 Psmd13 Psmd2 Psmd3 Psme1 Ptp4a3 Pts Puf60 Raly Ramp2 Rangrf Rexo2 Rhoc Rnaset2 Rnf130
Rnf7 Rnps1 Rpl10a Rpl12 Rpl6 Rps10 Rps11 Rps15 Rps17 Rps3a Rpsa Rrad S100a1 S100a4 Samm50 Sars1 Schip1 Scn4a Sdhb Selenbp1 Septin2 Serf2 Sertad1 Sfpq Sh2b1
Slc25a20 Slc25a3 Slc25a4 Slc48a1 Slc4a1ap Slco2b1 Smad5 Smim7 Smtn Spop Srgn Srrm2 Srsf5 Stmn1 Strn4 Suclg1 Swi5 Tacr1 Tagln2 Tbca Tcea3 Tfam Tie1 Timm13 Timp4
Tle5 Tmem126a Tmem134 Tmem141 Tmem14c Tmem223 Tmem256 Tmem50a Tmem82 Tnfrsf12a Tnni3 Tpm4 Trim63 Trir Tst Tuba1b Tubb4b Tubb5 Txlnb Txnip Tyrobp Unc119 Uqcc2 Use1 Usp2
Vegfb Vps51 Wdr45 Wdr83os Xirp1 Ywhag

Down-regulated or lower (269):
Rtn1, Clpx, Rtl8a, Gadd45a, Tmed7, Sorbs2, Tfrc, Tpd52l1, Fem1b, Calm3, Atp5po, Dstn, Cs, Snx33, Scp2, Dynll1, Calm2, Pgam1, Csrp3, Abhd8, Ndufv2, Marchf6, Dyrk2, Wls, Vegfa,
Pgap6, Klhl41, Dlat, Atp5f1c, Ddx27, Dnaaf9, Hspb8, Immt, Nap1l4, Ppp1r3c, Cipc, Spink8, Mtus1, Uqcrh, Tagln, Hprt1, Bmal1, Palm2akap2, Slc38a2, Fhl1, Pgk1, Ube2b, Med25, Ccn3, Sparc,
Dsp, Mrps7, Sdhd, G0s2, Ndufa5, Psma6, Eln, Inha, Sorbs1, Ppp1r14c, Zbtb7a, Itga7, Atp5f1a, G3bp2, Ap5m1, Gja1, Ucp2, Xpo7, Arf4, C1qbp, Jade1, Amfr, Hspa5, Cdkn1a, Bpgm,
Nme1, Stat3, Snw1, Nsun2, Cops9, Tln2, Eif3a, Ybx3, Rock2, Tmcc2, Mtch2, Ldha, Tppp3, Arl2bp, Rnf10, Nek7, Ciao2b, Sypl1, LOC685548, Tspan3, Ankrd10, Serpini2, Rps8, Retreg1, Lamtor3,
Irf2bpl, Hmgn3, Sert1, Echs1, Sh3bgr, Churc1, Cisd1, Shmt2, Ndufb5, Mrpl43, Btf3, Alpk3, Tpm2, Ppp1r12c, Clu, Thada, Rnase4, Mdh1, Ptcd3, Ythdf3, Hbs1l, Btbd1, Cyp51, Ddi2, Cavin1,
Gask1b, Casq2, Mfn2, Gpc1, Ccdc141, Igfbp6, Mrps5, Acadl, C20h6orf136, Pde4dip, Fhl2, Inpp5a, Dnpep, Shb, Sub1, Atp5mc1, Egln1, Pole4, Ankrd13c, Stt3b, Polr2f, Nudt21, Plaa, Hspe1, Cd1d1,
Wbp1l, Kcnt1, Rbbp7, Pmpca, Usp28, Rpl23, Atp6ap2, Kiaa1191, Pitpnb, Atp5pb, Lage3, Igfbp5, Gnb1, Plcg1, Smpd1, Psma4, Dpagt1, Snx5, Trappc13, Rmi1, Cep85, Anp32e, Bola3, Abi1, Sod2,
Pacc1, Cycs, Nudt4, Bri3, Pla2g5, Slain2, Trappc2, Rnpep, Laptm4b, Rab11fip5, Ppif, Asic3, Zfand6, Eif2s1, Zfp36l1, Cox5a, Ccn2, Coq9, Ywhah, Bckdhb, Rcan2, Timm23, Ltbp4, Ndufs7, Esd,
Tjp1, Retsat, Csde1, Sirt5, Pnrc1, Anapc5, Sar1b, Eif4a1, Hopx, Tmem11, Dlc1, Hibadh, Wsb2, Ccni, Dmac2, Wdr13, Hnrnpk, Ptpn11, Actn2, Mims1, Dab2ip, Scn7a, Col4a1, Ergic1, Tmem50b,
Katnbl1, Dusp3, Gsta2, Lmcd1, Acta1, Ghdc, Poglut3, Fgl2, Hspb6, Mgp, Fblim1, Eif3h, Ddx50, Miga2, Manf, Ndufb11, Cdv3l1, Obscn, Alas2, Tns1, Ppp2ca, Mef2a, Mtss1, Mrfap1, Nomo1,
Dennd5a, LOC690109, Mrps16, Eef2, Itm2c, Tcp11l2, Bzw2, Abi3bp, Araf, Rhot1, Cxxc5, Napa, Doc2g, Sptbn1, Aldh3a2, Kank1, Acta2, Rps20, Rps19

Gene list: Nadolol-1500 mg/kg in CMC-Rat-Heart-1d
